# CPC006 RMUGS 6H-vorinostat-11.1

Organism: Homo sapiens
Source: Enrichr library LINCS L1000 Chem Pert
Set type: genes differentially expressed after treatment with a drug or compound
Resource: https://clue.io/

Up-regulated or higher (82):
- CD4 (CD4 molecule)
- ITGB4 (integrin subunit beta 4)
- CD68 (CD68 molecule)
- ISOC1 (isochorismatase domain containing 1)
- AKAP17A (A-kinase anchoring protein 17A)
- KCTD12 (potassium channel tetramerization domain containing 12)
- PRR16 (proline rich 16)
- LAMA3 (laminin subunit alpha 3)
- ACAD8 (acyl-CoA dehydrogenase family member 8)
- ALDH6A1 (aldehyde dehydrogenase 6 family member A1)
- RARB (retinoic acid receptor beta)
- CCND2 (cyclin D2)
- APOE (apolipoprotein E)
- AHCYL2 (adenosylhomocysteinase like 2)
- TCL6 (T cell leukemia/lymphoma 6)
- FERMT2 (FERM domain containing kindlin 2)
- UBR7 (ubiquitin protein ligase E3 component n-recognin 7)
- COL18A1 (collagen type XVIII alpha 1 chain)
- DNAH3 (dynein axonemal heavy chain 3)
- CHRDL1 (chordin like 1)
- BCL7C (BAF chromatin remodeling complex subunit BCL7C)
- DCTD (dCMP deaminase)
- ANKRA2 (ankyrin repeat family A member 2)
- COCH (cochlin)
- MELK (maternal embryonic leucine zipper kinase)
- DDX27 (DEAD-box helicase 27)
- DMAC2 (distal membrane arm assembly component 2)
- GADD45A (growth arrest and DNA damage inducible alpha)
- CCDC144A (coiled-coil domain containing 144A)
- ZNF586 (zinc finger protein 586)
- AZGP1 (alpha-2-glycoprotein 1, zinc-binding)
- WASHC3 (WASH complex subunit 3)
- AMDHD2 (amidohydrolase domain containing 2)
- ETV2 (ETS variant transcription factor 2)
- CCR1 (C-C motif chemokine receptor 1)
- PROS1 (protein S)
- CHN1 (chimerin 1)
- KIF15 (kinesin family member 15)
- ASS1 (argininosuccinate synthase 1)
- BAX (BCL2 associated X, apoptosis regulator)
- ITGB3 (integrin subunit beta 3)
- ZXDB (zinc finger X-linked duplicated B)
- PRPF18 (pre-mRNA processing factor 18)
- CD3E (CD3 epsilon subunit of T-cell receptor complex)
- DPF2 (double PHD fingers 2)
- CNNM3 (cyclin and CBS domain divalent metal cation transport mediator 3)
- TAF7L (TATA-box binding protein associated factor 7 like)
- CA12 (carbonic anhydrase 12)
- CCNA1 (cyclin A1)
- ST3GAL6 (ST3 beta-galactoside alpha-2,3-sialyltransferase 6)
- CPNE6 (copine 6)
- CDC14A (cell division cycle 14A)
- NPM1 (nucleophosmin 1)
- ANAPC5 (anaphase promoting complex subunit 5)
- PLS1 (plastin 1)
- HSPH1 (heat shock protein family H (Hsp110) member 1)
- ALAS1 (5'-aminolevulinate synthase 1)
- ZNF83 (zinc finger protein 83)
- GOLGB1 (golgin B1)
- GSTM1 (glutathione S-transferase mu 1)
- IGHM (immunoglobulin heavy constant mu)
- ZNF821 (zinc finger protein 821)
- ARHGAP28 (Rho GTPase activating protein 28)
- NR2F6 (nuclear receptor subfamily 2 group F member 6)
- CTAGE1 (cutaneous T cell lymphoma-associated antigen 1)
- BFSP2 (beaded filament structural protein 2)
- CAPN9 (calpain 9)
- GJB5 (gap junction protein beta 5)
- BNIP3 (BCL2 interacting protein 3)
- FBXO24 (F-box protein 24)
- ATP6V0A2 (ATPase H+ transporting V0 subunit a2)
- PTPN21 (protein tyrosine phosphatase non-receptor type 21)
- PNLIPRP2 (pancreatic lipase related protein 2 (gene/pseudogene))
- CAMK2B (calcium/calmodulin dependent protein kinase II beta)
- LIMCH1 (LIM and calponin homology domains 1)
- ZNF862 (zinc finger protein 862)
- APOA1 (apolipoprotein A1)
- FOXC2 (forkhead box C2)
- ANK2 (ankyrin 2)
- MVB12B (multivesicular body subunit 12B)
- MAP3K4 (mitogen-activated protein kinase kinase kinase 4)
- DENND2D (DENN domain containing 2D)

Down-regulated or lower (57):
- TMPRSS3 (transmembrane serine protease 3)
- SLC38A7 (solute carrier family 38 member 7)
- RECK (reversion inducing cysteine rich protein with kazal motifs)
- CUL9 (cullin 9)
- GNG11 (G protein subunit gamma 11)
- NUSAP1 (nucleolar and spindle associated protein 1)
- HEG1 (heart development protein with EGF like domains 1)
- ASGR1 (asialoglycoprotein receptor 1)
- DKK3 (dickkopf Wnt signaling pathway inhibitor 3)
- OR7C1 (olfactory receptor family 7 subfamily C member 1)
- GLRX (glutaredoxin)
- EHD1 (EH domain containing 1)
- CBL (Cbl proto-oncogene)
- PPP1CA (protein phosphatase 1 catalytic subunit alpha)
- MAP2K3 (mitogen-activated protein kinase kinase 3)
- HSPA1A (heat shock protein family A (Hsp70) member 1A)
- ENOPH1 (enolase-phosphatase 1)
- RPL18 (ribosomal protein L18)
- ATP2C1 (ATPase secretory pathway Ca2+ transporting 1)
- PSMC6 (proteasome 26S subunit, ATPase 6)
- ATP2A3 (ATPase sarcoplasmic/endoplasmic reticulum Ca2+ transporting 3)
- DMAC2L (distal membrane arm assembly component 2 like)
- PLXNA1 (plexin A1)
- BLK (BLK proto-oncogene, Src family tyrosine kinase)
- NPR2 (natriuretic peptide receptor 2)
- SSTR3 (somatostatin receptor 3)
- TSKU (tsukushi, small leucine rich proteoglycan)
- GET1 (guided entry of tail-anchored proteins factor 1)
- EDA2R (ectodysplasin A2 receptor)
- DNAH17 (dynein axonemal heavy chain 17)
- NOX1 (NADPH oxidase 1)
- DAXX (death domain associated protein)
- HHEX (hematopoietically expressed homeobox)
- MNAT1 (MNAT1 component of CDK activating kinase)
- EYA2 (EYA transcriptional coactivator and phosphatase 2)
- NQO2 (N-ribosyldihydronicotinamide:quinone dehydrogenase 2)
- RUVBL1 (RuvB like AAA ATPase 1)
- RPIA (ribose 5-phosphate isomerase A)
- SLC29A1 (solute carrier family 29 member 1 (Augustine blood group))
- CYTH1 (cytohesin 1)
- FBXO28 (F-box protein 28)
- EIF1AX (eukaryotic translation initiation factor 1A X-linked)
- HAVCR1 (hepatitis A virus cellular receptor 1)
- GNPDA1 (glucosamine-6-phosphate deaminase 1)
- PLSCR2 (phospholipid scramblase 2)
- DNAJC4 (DnaJ heat shock protein family (Hsp40) member C4)
- NRL (neural retina leucine zipper)
- GSDME (gasdermin E)
- COMMD4 (COMM domain containing 4)
- FAT1 (FAT atypical cadherin 1)
- HSPB1 (heat shock protein family B (small) member 1)
- DTNA (dystrobrevin alpha)
- HRH3 (histamine receptor H3)
- OXA1L (OXA1L mitochondrial inner membrane insertase)
- CADM4 (cell adhesion molecule 4)
- DOK4 (docking protein 4)
- TUBB6 (tubulin beta 6 class V)
